Gene list: CPC018 A549 24H-doxorubicin-10.0
Species: Homo sapiens
Database: Enrichr library LINCS L1000 Chem Pert
Set type: genes differentially expressed after treatment with a drug or compound
Resource: https://clue.io/

Up-regulated or higher (158):
ABI2, ADAMTS7, ADCK2, ADCY9, ADSL, AGER, AHCYL2, ALOX5AP, APMAP, APOE, ARHGAP19, ARHGAP22, ARHGAP33, ARHGAP35, ATAD2, ATP6V0A1, ATP6V0E1, ATXN10, AVEN, BBIP1, BRD3OS, CAPN10, CAST, CCL17, CCNA2,
CCND1, CDC14A, COL4A3, COPZ1, CPSF7, DCAF11, DIMT1, DLEC1, DNAJC6, DPT, DTX2, DUSP4, ECPAS, EN1, EPHX2, FOS, GGCX, GUF1, GZMK, HIC2, HLA-DRA, HNRNPA3, HSPA13, HTR5A, HUNK,
HUS1, ICAM2, ID4, IER3, IFNW1, IFT122, IFT81, IGF2R, IGFALS, IL16, INPP5D, ITGB4, ITM2B, ITPK1, IVD, JMJD7, JUN, KAT7, KCNJ3, KCNK7, KCNMA1, KHDRBS1, KHDRBS2, KHDRBS3, KIAA0509,
KIAA0894, KIF18B, KIF22, KLHL20, LAPTM5, LEPR, LHCGR, LMO4, LMX1B, LRIG2, LUM, MAP4K5, MARS1, MATCAP2, MFNG, MLNR, MPP3, MTMR1, NCAM1, NEU2, NOS2, NOX4, NPAS2, NPM1, NPRL3,
NPTN, NR0B1, NR4A3, NRF1, NRP1, NRTN, NTRK2, OLFML2B, OPRPN, OPTN, OR10J1, P2RY2, PATJ, PKIG, PMS2P1, PNOC, POLR1HASP, PPFIBP2, PPIA, PRDM5, PRDM9, PRKCI, PRPF18, PRPH, PRR14,
PRY, PTGDR, PTPN22, PVALB, PVR, RFC1, SEC63, TAF6, TANK, TAX1BP1, TBC1D1, TBC1D31, TCF12, TCF3, TCP10L3, TDRD3, TEAD3, TG, TGM2, TGM5, TM4SF1, TM9SF1, TMEM230, TMPRSS3, TSKU,
ULK2, WFDC8, ZBTB24, ZNF839, ZNF84, ZNRF4, ZP2, ZRSR2

Down-regulated or lower (127):
- ACACA (acetyl-CoA carboxylase alpha)
- ACAP1 (ArfGAP with coiled-coil, ankyrin repeat and PH domains 1)
- ADAM28 (ADAM metallopeptidase domain 28)
- ADCY1 (adenylate cyclase 1)
- ADH5 (alcohol dehydrogenase 5 (class III), chi polypeptide)
- ADH7 (alcohol dehydrogenase 7 (class IV), mu or sigma polypeptide)
- AGK (acylglycerol kinase)
- AGL (amylo-alpha-1,6-glucosidase and 4-alpha-glucanotransferase)
- AKAP1 (A-kinase anchoring protein 1)
- AKAP10 (A-kinase anchoring protein 10)
- ALDOB (aldolase, fructose-bisphosphate B)
- ANKRD12 (ankyrin repeat domain 12)
- ANKRD55 (ankyrin repeat domain 55)
- AOX1 (aldehyde oxidase 1)
- AP5S1 (adaptor related protein complex 5 subunit sigma 1)
- APBB2 (amyloid beta precursor protein binding family B member 2)
- ARHGAP25 (Rho GTPase activating protein 25)
- ARHGAP44 (Rho GTPase activating protein 44)
- ARID5B (AT-rich interaction domain 5B)
- ARPC2 (actin related protein 2/3 complex subunit 2)
- ATG2B (autophagy related 2B)
- ATP2C1 (ATPase secretory pathway Ca2+ transporting 1)
- ATP6V1D (ATPase H+ transporting V1 subunit D)
- ATXN7L1 (ataxin 7 like 1)
- AUH (AU RNA binding methylglutaconyl-CoA hydratase)
- B3GALT1 (beta-1,3-galactosyltransferase 1)
- BABAM2 (BRISC and BRCA1 A complex member 2)
- BECN1 (beclin 1)
- BMP6 (bone morphogenetic protein 6)
- BSPRY (B-box and SPRY domain containing)
- BTC (betacellulin)
- C2CD2 (C2 calcium dependent domain containing 2)
- CALM1 (calmodulin 1)
- CAPNS1 (calpain small subunit 1)
- CAPRIN1 (cell cycle associated protein 1)
- CASP3 (caspase 3)
- CCHCR1 (coiled-coil alpha-helical rod protein 1)
- CCL19 (C-C motif chemokine ligand 19)
- CD81 (CD81 molecule)
- CDKL5 (cyclin dependent kinase like 5)
- CENPC (centromere protein C)
- CEP83 (centrosomal protein 83)
- CHD3 (chromodomain helicase DNA binding protein 3)
- CHD7 (chromodomain helicase DNA binding protein 7)
- CHI3L1 (chitinase 3 like 1)
- CHIC2 (cysteine rich hydrophobic domain 2)
- CHPF2 (chondroitin polymerizing factor 2)
- CIB2 (calcium and integrin binding family member 2)
- CLN3 (CLN3 lysosomal/endosomal transmembrane protein, battenin)
- CLXN (calaxin)
- CNOT4 (CCR4-NOT transcription complex subunit 4)
- COL5A1 (collagen type V alpha 1 chain)
- COL9A2 (collagen type IX alpha 2 chain)
- COPS8 (COP9 signalosome subunit 8)
- CORO1A (coronin 1A)
- CRB1 (crumbs cell polarity complex component 1)
- CRYZ (crystallin zeta)
- CYP2D6 (cytochrome P450 family 2 subfamily D member 6 (gene/pseudogene))
- DAXX (death domain associated protein)
- DDR1 (discoidin domain receptor tyrosine kinase 1)
- DEGS1 (delta 4-desaturase, sphingolipid 1)
- DFFA (DNA fragmentation factor subunit alpha)
- DIAPH1 (diaphanous related formin 1)
- DMAC2L (distal membrane arm assembly component 2 like)
- DSG2 (desmoglein 2)
- E2F4 (E2F transcription factor 4)
- EDA (ectodysplasin A)
- EIF1AX (eukaryotic translation initiation factor 1A X-linked)
- EIF4EBP1 (eukaryotic translation initiation factor 4E binding protein 1)
- EML3 (EMAP like 3)
- EP300 (EP300 lysine acetyltransferase)
- EPHA3 (EPH receptor A3)
- EPHB2 (EPH receptor B2)
- EPO (erythropoietin)
- ESRRA (estrogen related receptor alpha)
- ESS2 (ess-2 spliceosome associated protein)
- ETV7 (ETS variant transcription factor 7)
- EWSR1 (EWS RNA binding protein 1)
- FBXO11 (F-box protein 11)
- FGFR2 (fibroblast growth factor receptor 2)
- FGL2 (fibrinogen like 2)
- FKBP4 (FKBP prolyl isomerase 4)
- FOXA2 (forkhead box A2)
- FOXD2 (forkhead box D2)
- GAD1 (glutamate decarboxylase 1)
- GAPDH (glyceraldehyde-3-phosphate dehydrogenase)
- GATA4 (GATA binding protein 4)
- GDI2 (GDP dissociation inhibitor 2)
- GIP (gastric inhibitory polypeptide)
- HAND2 (heart and neural crest derivatives expressed 2)
- HAUS7 (HAUS augmin like complex subunit 7)
- HCN2 (hyperpolarization activated cyclic nucleotide gated potassium and sodium channel 2)
- HLA-B (major histocompatibility complex, class I, B)
- HLTF (helicase like transcription factor)
- HMG20B (high mobility group 20B)
- HNRNPH2 (heterogeneous nuclear ribonucleoprotein H2)
- HNRNPH3 (heterogeneous nuclear ribonucleoprotein H3)
- HPRT1 (hypoxanthine phosphoribosyltransferase 1)
- IARS2 (isoleucyl-tRNA synthetase 2, mitochondrial)
- ITGB3BP (integrin subunit beta 3 binding protein)
- JADE2 (jade family PHD finger 2)
- JMJD6 (jumonji domain containing 6, arginine demethylase and lysine hydroxylase)
- KIT (KIT proto-oncogene, receptor tyrosine kinase)
- KLHL21 (kelch like family member 21)
- MELK (maternal embryonic leucine zipper kinase)
- MRPS2 (mitochondrial ribosomal protein S2)
- NGRN (neugrin, neurite outgrowth associated)
- NPC1 (NPC intracellular cholesterol transporter 1)
- PLXNA1 (plexin A1)
- PSIP1 (PC4 and SRSF1 interacting protein 1)
- PTK2B (protein tyrosine kinase 2 beta)
- PTPRK (protein tyrosine phosphatase receptor type K)
- RXYLT1 (ribitol xylosyltransferase 1)
- SCP2 (sterol carrier protein 2)
- SFN (stratifin)
- SGCB (sarcoglycan beta)
- SKIC2 (SKI2 subunit of superkiller complex)
- SLC35F6 (solute carrier family 35 member F6)
- SOX11 (SRY-box transcription factor 11)
- STAT5B (signal transducer and activator of transcription 5B)
- STK25 (serine/threonine kinase 25)
- TASOR2 (transcription activation suppressor family member 2)
- TFDP1 (transcription factor Dp-1)
- TMCO1 (transmembrane and coiled-coil domains 1)
- TSPAN6 (tetraspanin 6)
- USP14 (ubiquitin specific peptidase 14)
- ZNF586 (zinc finger protein 586)
